Organism: Homo sapiens
Source: Enrichr library L1000 Kinase and GPCR Perturbations
Set type: genes differentially expressed after knockdown, knockout, mutation or overexpression of the named gene
Resource: https://clue.io/

Up-regulated or higher (300):
SLC49A3, FAM3A, CD74, MS4A6A, ONECUT1, STX2, SAMD14, TNFSF18, TOP2B, CLCN4, TNFAIP2, AURKA, SYP, WWC2, SNX3, EIF4G3, CCKAR, DYRK1A, RAB28, RRAS, GALR1, MED18, HOXC13, HIKESHI, RXRA,
PDE3A, KHDRBS1, NEUROD2, SMIM8, CCDC134, SAMD4A, NOTCH1, ABCC10, CNTLN, ACE, ZNF232, OPRD1, SAXO6, PCYT1B, HDAC3, IL36A, LMO4, SETD1A, CTSH, ROGDI, MVD, AFF3, RPS6KA2, CEP295, IGFBP5,
DTNB, LOC100134713, FBXL15, IFT54, ZNF611, MTMR14, PRPF3, AUNIP, SYT5, SFN, POP5, LCAT, AKIP1, KRT19P2, CES1, QTRT1, LINC01565, HRH1, OR7C1, PACC1, RBM12, TLN1, C11orf58, PURG, ADAM20,
CKLF, ZNF576, EPB41L5, ALG12, POLR2B, TCF4, EPB41L1, ZNF839, ASNSD1, FOXB1, ARHGEF12, SLC52A1, SLC7A8, EXTL3, MED13L, PFKFB2, MRPL33, ERG28, LCN1, FFAR2, MYO7B, NUP88, MFAP1, TP73, MS4A2,
HAAO, FOXL1, MEAF6, RARS2, FCN2, MORF4L2, SDR39U1, PHF3, GDI1, MORF4L1, PMAIP1, NRF1, DDO, C13ORF41, GGA1, U2SURP, PTPN22, HDAC2, PASK, NUBP2, PRKACG, FBXL18, TRGV5, FGFBP1, NPAP1,
RPL5, AMELY, DCTN1, GORASP2, RPRM, ACAP2, RAB11FIP5, ATP6AP2, SLC13A1, PMM1, TAF15, VPS45, WDR45B, KRT37, GABRD, TUBB7P, LMAN1L, ST3GAL4, MARK3, LINC00588, PROC, VSX1, SERPINB13, RBMS2, SPAG11A,
RPS14, LOC644450, PROCR, MYH4, CHRNE, BCL2, MAP2K1, SETBP1, MAGOH2P, MEX3D, SLC25A22, CRACDL, CDX4, ATRNL1, LGI2, PROZ, NCOR2, TRIM3, FRY, AXIN1, ZNF480, SNRNP35, DDX42, ATP2B3, HGC6.3,
OR3A2, TSPAN9, NPIPB3, GABRG2, MYO6, MSL3, CGA, TPR, KDELR1, AZGP1P1, ZNF471, PRDM2, ATP4A, HNF4A, TSC22D3, C5AR2, FN3K, GID4, IFNA16, MUC4, LMTK1, ZIC1, GLRB, SLC34A2, RPL13A,
TDRD12, CDK10, PNN, GNAT1, LAPTM4A, DBR1, PKDREJ, PPARD, RRBP1, RNF40, NF1, EYA3, CHRD, AKR1C4, PABPN1, PNISR, COPZ1, FAN1, CACNA1F, GTF2F2, FUBP3, MCUB, MTAP, ESR1, SLTM,
TCEAL1, SYMPK, OTULINL, KIF14, UBE2K, HNRNPUL1, HUNK, ARFGAP3, RAX, ARHGEF9, INPP4B, CRISP1, FSCN2, KCNH6, UNC93A, CCNK, IGKV1-5, DDB1, KIF25-AS1, ERC1, ELOA2, PNMA2, HRH4, GRIP1, DSCC1,
SCAMP2, GRAP2, PCDHA2, NAIP, COX7A2, RAB4B, RDH8, CRISPLD2, CCT6A, C6orf15, YIPF2, RO60, PARM1, BCHE, OBSCN, CDR2, MBL1P, SMAD4, RAB40B, DCHS2, C11ORF48, PIK3R3, IFNA6, MC3R, HNF4G,
CHRNA6, MSX2, PPCDC, FBXO40, HMGCR, PTTG2, MOGS, ACOT9, RASL10A, TACSTD2, CCDC88C, MSX1, PLA2R1, LCOR, AKAP4, ABCC9, APOB, MUSK, HABP4, CTTN, SPI1, MAP2K4, CCDC15, SH3GL2, TAS2R4

Down-regulated or lower (300):
AANAT, ABCC3, ABHD18, ABI2, ABTB2, ACBD3, ACOT11, ACSM5, ADAM10, ADAM22, ADGRB3, AGO3, AGRP, AJAP1, AKIRIN2-AS1, ANGEL2, ARHGEF38, ARL6IP1, ARSL, ASRGL1, ATP13A1, ATP5F1C, BAG2, BAZ2B, BBOF1,
BFSP2, BMP8A, BMPR1A, BORCS6, BRD3OS, C10orf95, C8orf33, C9ORF38, CACNA1S, CACNB1, CAD, CAPN11, CATSPERG, CC2D1A, CCL24, CCT8L2, CDK20, CEACAM7, CHRNA3, CHST3, CINP, CKAP5, CLK3, CNNM1, COG7,
CPT2, CROCC, CRYGB, CRYGD, CXCL12, CYBRD1, CYTH1, DALRD3, DELE1, DIAPH1, DIAPH2, DLG3, DNAH7, DR1, DSCAM, ECH1, EDAR, EFNA4, EGR1, EIF3K, EIPR1, ELF1, ELP6, ESRRB, ETV3,
FAM186A, FAM215A, FANCC, FASTKD2, FBXO34, FHL2, FSCN3, FZD9, GABPB1, GABRQ, GATA1, GCC1, GEMIN8, GHSR, GLB1, GLRA2, GMPS, GNA11, GOLPH3L, GPLD1, GPR132, GPR137, GPR27, GRIK4, GRM8,
GTF3C3, GUK1, H2AC25, H2AZ2, H6PD, HARS1, HAT1, HCRT, HEXA, HFE, HGH1, HHLA2, HMGXB3, HOXA5, HOXB8, HOXC4, HOXD9, HPS1, HRC, HSPA1L, HTR4, HYDIN, ICE2, IER3, IL17A,
IL1RAPL2, INPP5D, INTS14, ITGB6, ITIH5, KCTD5, KDM1A, KIF11, KIFBP, KIFC1, KIR3DX1, KLK15, KMO, LAP3, LEF1, LIMK2, LMOD1, LOC339290, LRRC41, LZTS1, MC5R, MDH2, MEAK7, MEN1, METTL13,
MKRN3, MLLT10, MLXIP, MMP16, MPL, MPZL1, MRPL49, MSH6, MTA2, MTF2, MTMR4, MTNR1A, MXD3, MYCNOS, MYO1B, MYOZ3, NAA80, NDE1, NEO1, NEUROG2, NHLH2, NPBWR2, NR2F6, NRG1, NRP2,
NUP93, NXPE4, OR10C1, OR2F1, PACS1, PATZ1, PCCA, PDE3B, PER3, PEX7, PGAM1, PHACTR4, PHKG1, PHLDA2, PIGC, PKMYT1, PKNOX1, PKNOX2, PLA2G3, PLA2G5, PLOD2, PLSCR4, PMCH, POP1, POU3F4,
PP14571, PPIEL, PPP1R7, PRAMEF11, PRCC, PRDM5, PRKCD, PSMA3, PSMB2, PSPN, RAB3GAP2, RALGAPA1, RANBP10, RASSF8, RBM34, RBMY2FP, REL, RELA, RGS13, RIPK2, RNF170, RPL23A, RPL28, RPL3, RPL32,
RPL3L, RPL41, RPL7A, RPLP0, RPS18, RPS4X, RPS6KA4, RUNX2, RXRG, SAGE1, SCAMP3, SCNN1D, SCYL3, SEC14L4, SEC22A, SEMA4G, SEPHS1, SETD6, SHH, SIRT4, SIRT5, SLC25A31, SLC5A5, SLC5A7, SNRPC,
SPACA1, SRY, SSBP1, SSPN, ST20, ST8SIA3, STAG1, STX1A, SYNGR2, SYTL2, TAAR3P, TAC1, TACR3, TCEAL2, TCTA, TFDP3, THAP3, THNSL1, TIMM10, TIMM50, TLN2, TLR3, TLX2, TMEM204, TMEM238L,
TMEM94, TP53BP2, TRAIP, TRAK2, TSSK1B, TSSK2, TTF1, TTI2, TTLL5, TULP1, UBC, UNC5C, USF2, UTP11, UTP25, WTAP, XKR8, YPEL1, ZNF155, ZNF16, ZNF467, ZNF484, ZNF652, ZNF696, ZNF778

Set: PPARA knockdown 96h HCC515
